Organism: Mus musculus
Source: Enrichr library SysMyo Muscle Gene Sets
Set type: genes differentially expressed in disease samples or models against controls
Resource: http://sys-myo.rhcloud.com/

Up-regulated or higher (503):
Axl, Gal, Noct, Slc29a1, Gabarap, Ide, Xlr3c, Gdi2, Mthfd2, Myog, C1qtnf3, Btg1, Hilpda, Fus, Tspan5, Nfkbiz, Ccl2, Mre11a, Pnp, Il1rl1, Cd68, Crtap, Ckb, 1110004F10Rik, Fkbp2,
Capza2, H3f3a, Bcl10, Pias1, Crlf3, Npc2, EXOSC9TSN, Cdkn2d, Itga7, Smo, Hfe, Cfp, Tuba1a, Reep6, Lgals9, Copz2, Marcks, Mfap5, Zw10, Atox1, Ptpn18, Adgre1, Fscn1, Col6a3, Fbln2,
Gem, Thbs2, Gask1b, Pak1, Atxn2, Ang2, Stk10, Casq1, Npm1, Psen2, Celsr3, Serp1, Ptprc, Lima1, Sec11a, Crip1, Ccnl1, Mybph, Chrnb1, Melk, Nck1, Entpd1, Agrn, Tnni1, Nisch,
Creg1, Tspo, Arpc1a, Ccnl2, Clec4a2, Sfrp4, Srsf3, Psg17, Capza1, Tuba1b, Atxn10, Col3a1, Alyref, Ubp1, Rassf5, Cdk4, Stx2, Hsp90b1, Col18a1, Ccl7, Col8a1, Rcn2, Apoe, Cd74, Prdx4,
Pltp, St6galnac4, Raly, Tnfsf8, Ctps1, S100a13, Caprin1, Fam32a, Sat1, Fhl1, Hnrnpa1, Cd83, Ptx3, Dpt, Cox7a2l, Pdcd10, Tuba1c, Gpc4, Nme7, Tspan3, Purb, Tec, Frmd4b, Ifit3, Ninj1,
Lats2, Irf5, Micos13, S100a6, Pde6d, Map3k5, Ptma, Mpeg1, Papss1, Cst8, Col5a3, Pcolce, Cfl1, Atp1b3, Stk25, Dtna, Aldh18a1, Col14a1, Eif4a1, Mgp, Sertad2, Nfat5, Naip2, Drc4, Gadd45g,
Cela1, Agfg1, Tgtp1, Eif2ak3, Fbn1, Glg1, Mdfic, Cstb, H2-D1, SYPL2CRLF2, Nucb2, P4HBGMFG, Tnnc1, Pabpn1, MRC1TEP1, Bet1l, Prr15, Vps4b, Arpc3, Plp2rt, Eef1a1, Arf4, Mcm5, Tank, Hes6,
Samhd1, Rbm3, Pcm1, Tagln2, Cks1b, Ccr7, Htra2, Cd93, Nnmt, Syk, Rasd1, Rpl3, Zdhhc20, Arhgef7, Hspa14, Parg, P3h1, Dnmt3b, Gch1, Slc50a1, Rpl23, Ctps2, Nasp, Klrd1, Lamb1,
Nktr, Ctbp2, Gnpda1, Rpn2, Zfp207, Vav1, Per1, Stat1, Lama4, Ifi30, Pdpk1, Cd52, Hspa4, Ctsl, Tnfrsf1a, Actl6a, Cetn2, Brca2, Csnk1g3, Entpd2, Folr2, Azin1, Cd8b1, Casq2, Grb2,
Naglu, Sla, Plac8, Ccl8, Dnaja1, Gas2l1, Cdk14, Tbk1, Rhoa, Knop1, Cd48, Tnmd, Sgpl1, Plagl1, Tyrobp, Col6a1, Snx1, Mmp14, Vim, Efemp2, Zbp1, Cdkn1c, B4galt3, Tes, Gna12,
Baz1a, Inha, Calu, Hcfc1, Psap, Mtch1, Dysf, Prkcsh, Plekho1, Apoc2, Myo9b, Hnrnph2, Nagk, Dnajb6, Septin9, Plp2, Stmn1, Mapre1, Il11ra1, Eid1, Tmem165, Lyl1, Capg, St8sia4, Mest, Anxa5,
Fabp5, Fgfr4, Loxl3, Nt5c, Asap1, Xbp1, Chd3, Ltb4r1, Atp2a2, Cpq, Btg2, Lgmn, Ldb2, Pcsk7, Rgl1, Septin8, Krit1, Tyk2, Hsd3b7, PPICMARCH7, P3h3, Ostf1, Itgb2, Tubb5, Copz1,
Plscr3, Caml, Col4a1, Tmod2, Evi2a, Ccl6, Septin2, Ctsc, Matr3, Zrsr2, Tfpi2, Glmp, Ankfy1, Ly86, C3ar1, Tlr2, Tm9sf3, Sdc4, Lyz1, Chuk, Pms2, Rgs14, Gdf9, Timp1, Ywhaq,
Mkrn1, Cib1, Ctsk, Galk1, 1700123O20Rik, Myo7a, Mettl9, C1qc, Pros1, Col4a2, Id2, Zfp143, Sec23b, Klf4, Lrrn1, Col15a1, Rcn1, Tceal9, Cdk11b, Trip6, ILKSVEP1, Blnk, Gnb2, Orc5, Ly96,
Tgtp2, Ywhaz, Dok2, Anxa1, Tmem176b, Nucleolin, Ucp2, Ric8a, Ypel1, Pld3, Cd53, Eps8, HPRTIL10RB, Fpr-rs3, Loxl1, Col5a2, Srsf2, Mcm3, Plod2, H3f3b, Ctla2a, Fkbp7, Cxcl16, Tcea1, Spry1,
Osmr, Zbtb22, Emp1, G3bp2, Sap30, Arhgdib, Oas1a, Prkra, Gngt2, Zkscan3, Rad51, Slc16a2, Tnc, Ifnar2, Skap2, Thbs3, Pdk4, Lgals1, Myadm, Reep5, Col1a1, Inpp5d, B2m, Csnk2a1, Smim7,
Ccs, Fap, Dpysl3, Bex3, Prmt2, Gpnmb, Cd63, Ccnd3, Numbl, Gnpnat1, Piwil1, Hmox1, Ranbp1, Dnajc7, Dolpp1, Pdlim1, PRKCDITM2A, Traip, Nfkb2, Ncf4, Laptm5, Ifngr1, Lcp2, Ptp4a2, Gas1,
Bok, Ebi3, Icam1, Ear1, Pdpn, Csf2rb2, Clk1, Zp3, Zfp36, Parva, Atp5if1, Peg3, Socs6, Tgfbi, Npdc1, Stam, Gadd45a, Il1r1, Per2, Mapk3, Hdac2, LGALS3SELPLG, Gnai2, Kmt2e, Nqo2,
Antxr2, Set, Itga2b, S100a4, Id3, Ccn2, Ctsa, Zfp148, Lamc1, Spp1, Wbp4, Rdh5, Trim25, Pmaip1, Gba1, Sertad1, Tnnt1, Cmtm7, Aif1, Hars1, Rbms1, Ly6e, Ccl9, Acot9, Anxa7,
Hexb, Rpsa, Pafah1b3, Tnnt2, Nubp1, C1qa, Snrpe, Smc1a, Erh, Gjc1, Ifi203, Esd, Actg1, Lilrb4a, Smc3, Cpa3, Sod3, Ctnna1, Clec7a, Fstl1, Bub3, Thbs4, Bgn, Was, FXYD5SERPINE1,
Sp1, Camkk1

Gene set: MGS139 Murine quad different severe muscular dystrophies v healthy and less affected animals PMID 16306063
Study: PMID:16306063
